Organism: Homo sapiens
Source: Enrichr library LINCS L1000 Chem Pert
Set type: genes differentially expressed after treatment with a drug or compound
Resource: https://clue.io/

Up-regulated or higher (36):
- ABI2 (abl interactor 2)
- ARF6 (ARF GTPase 6)
- ARHGAP28 (Rho GTPase activating protein 28)
- ATG4A (autophagy related 4A cysteine peptidase)
- BNIP3 (BCL2 interacting protein 3)
- BTBD7 (BTB domain containing 7)
- CACNA1G (calcium voltage-gated channel subunit alpha1 G)
- CD320 (CD320 molecule)
- CEP68 (centrosomal protein 68)
- CEP76 (centrosomal protein 76)
- CHERP (calcium homeostasis endoplasmic reticulum protein)
- CLU (clusterin)
- CPD (carboxypeptidase D)
- CRB1 (crumbs cell polarity complex component 1)
- CRBN (cereblon)
- CRELD2 (CRELD disulfide isomerase 2)
- CYP2E1 (cytochrome P450 family 2 subfamily E member 1)
- ECPAS (Ecm29 proteasome adaptor and scaffold)
- ENSA (endosulfine alpha)
- GLO1 (glyoxalase I)
- IFT122 (intraflagellar transport 122)
- KIAA0319L (KIAA0319 like)
- LHCGR (luteinizing hormone/choriogonadotropin receptor)
- LRTM1 (leucine rich repeat transmembrane protein 1)
- MEAK7 (MTOR associated protein MEAK7)
- MIA2 (MIA SH3 domain ER export factor 2)
- NR3C1 (nuclear receptor subfamily 3 group C member 1)
- PAX4 (paired box 4)
- PLCE1 (phospholipase C epsilon 1)
- PPCDC (phosphopantothenoylcysteine decarboxylase)
- PRPF4 (pre-mRNA splicing tri-snRNP complex factor PRPF4)
- PTMA (prothymosin alpha)
- SNX6 (sorting nexin 6)
- TAPBPL (TAP binding protein like)
- TPI1 (triosephosphate isomerase 1)
- ULK2 (unc-51 like autophagy activating kinase 2)

Down-regulated or lower (25):
- AGPAT2 (1-acylglycerol-3-phosphate O-acyltransferase 2)
- BUB1B (BUB1 mitotic checkpoint serine/threonine kinase B)
- ZNF84 (zinc finger protein 84)
- ZPBP (zona pellucida binding protein)
- ATP2A3 (ATPase sarcoplasmic/endoplasmic reticulum Ca2+ transporting 3)
- ZRSR2 (zinc finger CCCH-type, RNA binding motif and serine/arginine rich 2)
- FAT1 (FAT atypical cadherin 1)
- ZNHIT1 (zinc finger HIT-type containing 1)
- ZZEF1 (zinc finger ZZ-type and EF-hand domain containing 1)
- CTBP2 (C-terminal binding protein 2)
- ZP2 (zona pellucida glycoprotein 2)
- ZNF821 (zinc finger protein 821)
- ZNRF4 (zinc and ring finger 4)
- DHRS2 (dehydrogenase/reductase 2)
- DDX19A (DEAD-box helicase 19A)
- TFDP1 (transcription factor Dp-1)
- LILRB3 (leukocyte immunoglobulin like receptor B3)
- ANKRD1 (ankyrin repeat domain 1)
- ATP2B1 (ATPase plasma membrane Ca2+ transporting 1)
- RASA1 (RAS p21 protein activator 1)
- ZNF839 (zinc finger protein 839)
- RPP38 (ribonuclease P/MRP subunit p38)
- MCOLN1 (mucolipin TRP cation channel 1)
- PTPN21 (protein tyrosine phosphatase non-receptor type 21)
- POLR1HASP (POLR1H antisense, pseudogene)

Gene set: CPC005 HT29 24H-naltrexone hydrochloride-10.0
